Organism: Homo sapiens
Source: Harmonizome dataset LINCS L1000 CMAP CRISPR Knockout Consensus Signatures
Set type: gene perturbation
Association: gene-gene associations by differential expression of gene A following perturbation of gene B
Measurement: gene expression by L1000 assay

Increased expression (250):
OLFM4, CLC, RPS4Y1, CEACAM1, TIMP3, GNAS, LCP1, S100A9, IGFBP5, SCGB1D2, SCGB2A2, CXCL14, S100A8, DEFA4, PRG2, CEACAM6, PCK1, FRZB, CEACAM5, G0S2, PCNA, GAL, CYTL1, IGFBP2, C14orf132,
TFF3, IL17RB, ARID4A, MGP, FABP1, CHI3L1, TCN1, RGCC, BPI, MS4A3, CANT1, CPB1, TSPAN7, TFF1, PCOLCE, PLIN1, FABP4, CXCL12, RAPGEF5, CTSG, ANGPTL2, INSR, TMSB15A, SOX11, ELANE,
ARMCX3, MECOM, CA12, DHCR7, CDC42, AZGP1, CD200, SKIC8, CEACAM8, PTCH1, ADIPOQ, ATG3, CPE, NES, NPTX2, ZW10, MPO, ARG1, RGS5, CDO1, CAMP, MGLL, CD93, MTARC1, MAP4K4,
JUND, MUC2, LRRN3, GALNT6, S100A12, IVNS1ABP, BRD7, SPRY1, IDH2, ZFP36L2, HEPH, TSPAN13, CHD7, SLC75A1, FASN, HEY2, MMP9, BGN, ARMCX6, PLCXD1, LMNB1, STK10, EEF1A2, HILPDA, CHST15,
AEBP1, SPINK4, CRABP2, PCSK6, NFATC3, LEF1, NMU, FGFR1, UBR7, DDX21, ACACB, GSDMB, TMEM204, CRABP1, NTRK2, RXYLT1, OXA1L, TCTN2, NR5A1, ACLY, CIAO3, FGF9, TACC1, NINJ2, NHERF1,
COG2, EIF1AY, PDCD4, CBX5, ARMCX2, CALML3, ATP1A2, DHFR, PI3, LAMP5, CA2, PRKAG2, INSM1, ORM1, AZU1, THYN1, NETO2, DCUN1D4, PCBP2, PCSK1, SPRY4, OLFM1, SNRPA, PCDH9, HNRNPA1,
MCM2, HSD11B2, PLIN2, GOLM1, ORC1, GAB2, GMFG, C7, THBS4, GRB14, CDC20, DACT1, ZFHX4, KRT17, CFI, STMN2, SRP72, NPY1R, WLS, TUBA1A, SRSF5, BBOX1, F12, PROM1, MSX1,
WASF2, ITGA7, CS, AGT, PRKX, KIAA0232, CPOX, EPX, DAAM1, ITIH3, KCNQ2, LGALS4, CNN3, PRTN3, RUFY3, NFIB, ACAA2, DNASE1L3, HMGB2, ELP1, SKP2, ANO1, CCN2, EIF5B, RETN,
SNCAIP, PAFAH1B1, PGD, FLT1, H1-10, ABCA8, BAALC, SCD, ID3, SPARCL1, CENPE, ANXA3, PRC1, CLPX, MAPT, GSTM3, PRDX2, SEC61A1, CD320, SEL1L, PRIM1, KAT6A, ATP10B, USP22, PER3,
DDAH2, S100B, INHBB, ZFP36L1, AREG, FOXM1, NMT2, TIMELESS, SEC14L1, SOX9, TUBB2B, RNASE3, DLD, MEOX2, CDH17, CDA, ADGRF5, DEFA5, GPRC5B, EDN3, DDHD2, CANX, ALDOB, KLF7, PGLYRP1

Decreased expression (250):
CXCL13, XIC, DHRS2, GPNMB, ENC1, BIK, FOLR1, DKK1, LY96, MICAL2, IFI27, DAPK1, MBOAT7, RNF167, COL4A5, AP1S2, FN1, CXCL9, KRT7, PHLDA2, EIF5A, TAP1, ANKRD10, PSMB8, TNNC1,
COMT, RRAS2, NIBAN1, IDO1, MX2, CSTA, SLC15A2, PSMB9, GPX1, BAG2, TNFAIP2, NKX3-1, RNH1, TFPI2, IKBKE, LGALS2, IFI44L, ZBTB38, TGFA, AHNAK2, SERPINB2, LPXN, YBX3, ADAMTS1, DDIT3,
SNAI2, UPK1B, ISG15, CYP24A1, SCGB1A1, LOC105375355, TMEM106B, TRIP6, TNFAIP3, BIRC2, ALCAM, DES, SLC44A4, PLOD2, AQP3, LAMP3, HERC6, TGIF1, ANKRD28, AKR1C3, CXCL11, DSP, HMOX1, TPM2, NEU1,
AKR1B1, MVP, ADAM10, MITF, MYBPC1, GZMA, STEAP1, GMPR, APOBEC3G, POSTN, PTER, CCK, PHACTR2, SGK1, STC1, WFDC2, BIRC3, SMURF2, CADM1, COL4A6, MOCOS, OAS2, SYNE1, PTPRM, NR1D2,
CCL20, LAPTM4B, GPR137B, PPP2CB, AIM2, AHR, GALNT11, USP18, OAS1, MMP7, DSG2, ODC1, CCL5, CRYM, TNFRSF10B, RIGI, MBL2, CLGN, PON2, PLAAT4, PPP1R3C, CALB1, CD59, GALNT1, S100A10,
IGFBP3, RDH14, IFI6, HOMER1, LCK, VAMP8, TRIM22, IL32, SPATS2L, UBASH3A, SAMHD1, SPOCK1, AMIGO2, SIK1, IFIH1, KYNU, GNG11, SAMD9, MB, GSTT1, TRIM38, FZD6, GPRC5A, TXNDC9, SLC35A3,
CXCL10, GATA6, ABHD14A, IRF7, ZNF432, ABCC4, RABGAP1L, CDKN1A, PARP12, SLC22A3, NRIP1, ITPR3, PPP1R15A, TUBB2A, CD9, TTN, IL6R, MYLIP, TARP, BBX, WT1, BST2, GTF2H5, F2RL1, FXYD3,
HNMT, ANXA10, AXL, TFPT, SFTPA2, FYB1, GZMB, ACP5, COL6A3, SOCS2, S100A2, APOL1, CAPG, SVIL, FOSL1, ADGRE1, SLC9D1, BTF3P11, PCP4, TNNT1, CCNB1, PSCA, UBE2S, GALE, PDLIM4,
NOTCH2, HDAC9, IL15, PHTF2, TIPARP, SFN, PRKCZ, BCL2L1, IFIT1, QPCT, TES, SEMA3C, CD84, GZMH, ABL1, ULK2, DCBLD2, KDELR3, PREPL, TNFSF13, SCO2, ACTA1, PIK3R1, PGC, RTP4,
HLA-DMB, CD1C, MELK, HSPA14, IL7R, SLC34A2, OSR2, ALDH3B1, STK3, IFIT5, PFKP, CTSC, CTSB, ISG20, G3BP1, CTSH, SAT1, CD7, HEXB, MSMB, NPAS2, DSE, TSPAN1, ZNF124, CD38

Gene set: GLUL
glutamate-ammonia ligase. The protein encoded by this gene belongs to the glutamine synthetase family. It catalyzes the synthesis of glutamine from glutamate and ammonia in an ATP-dependent reaction. This protein plays a role in ammonia and glutamate detoxification, acid-base homeostasis, cell signaling, and cell proliferation. Glutamine is an abundant amino acid, and is important to the biosynthesis of several amino acids, pyrimidines, and purines. Mutations in this gene are associated with congenital glutamine deficiency, and overexpression of this gene was observed in some primary liver cancer samples. There are six pseudogenes of this gene found on chromosomes 2, 5, 9, 11, and 12. Alternative splicing results in multiple transcript variants. [provided by RefSeq, Dec 2014] (NCBI Entrez Gene Database, 2752)
Link: https://ncbi.nlm.nih.gov/gene/2752
